Silenced gene: HOXD10
Species: Homo sapiens
Database: CM4AI KOLF21J CRISPRi Gene Perturbation Atlas, Harmonizome

Up-regulated genes (190):
GAST, HTD2, TSHZ1, TREX2, OLIG1, ATP1A4, PRG4, MRLN, CTXN2, CDKN2A, KRTAP5-8, SHOX2, AGAP2, IL9R, TMEM238L, TTC36, RASAL3, TERF1, LCN1, NUTM2D, MED31, CHRM4, NANOS3, STRC, CTNNBL1,
PHOSPHO1, COX7A1, SRL, JAML, STON2, CDHR5, C3AR1, CALHM5, OR1D2, NLRP7, POLR3C, LRIT3, NECTIN4, HSP90B1, ADAM29, GCNT3, EIF4G3, GRP, EPPIN, MEP1B, MIA, PCDHGB5, FAM178B, SULT1E1, MARK3,
RIN1, ACSBG2, VSX2, DCTN1, TTC16, ATOH1, EFCC1, COXFA4, LRTM3, GALNT15, FREY1, IGSF23, PRDM7, SHCBP1L, TNNI3, CNGB1, AVPR1B, H1-6, MYPN, TMEM217, BRINP2, BIRC3, MUC16, TMEM89, PLA2G12B,
FKRP, RHEX, HSPB9, FIMP1, LGSN, ODAPH, RPL36AL, ARF5, CFAP100, TOMM5, MRPS33, SPAG6, TELO2, NAPSA, SLC46A3, GOLGA8M, RMI1, PLET1, AGBL4, ACSM1, AGTR1, TAF7L, RNF148, HSD17B11, CCDC163,
SULT6B1, CSDC2, CHRNA6, TAS2R43, EPHA5, ZSCAN26, EFCAB3, MISP, PHOX2A, CCDC74B, XCR1, KNCN, SLC26A9, SP140, GPBAR1, MKRN3, MYL10, HMGA2, GUCA1B, THTPA, TNS4, C20orf204, ATP6V0D2, ZC2HC1C, NEK9,
PARP1, MMP26, SLC25A34, RTP4, TM4SF4, LHX2, FAM187B, PRB2, TMEM176B, PENK, CXCL5, VN1R2, IGF2, ZNF845, WNT9B, GPR108, EHBP1L1, NPPA, OR56A4, TDRD15, PCDH12, SMCO3, GPR83, MED9, UBAP2,
ZPBP, DAPL1, CABP5, CLEC1A, B4GALNT1, ZNF316, SERPINB3, PCDHB13, CELF3, KLRK1, AMER3, IL12A, NHERF4, LTBP4, TMEM94, FMO3, FBXO39, COL20A1, ANKRD62, IRF2BPL, UTS2B, DNAJC4, NUTM2G, ADRB1, PCDHGB4,
DCN, LYNX1, FAM219A, PGA5, OR10G4, OR2A5, OR14A2, ADGRE3, GCM1, ZNF705D, STX11, SMIM23, HMGB4, SLC2A5, SLC25A28
